# SLC1A5

Organism: Homo sapiens
Source: CM4AI KOLF21J CRISPRi Gene Perturbation Atlas, Harmonizome

Up-regulated genes (232):
KLK7, GPR26, PAQR7, CACNG1, SLCO2B1, PRICKLE4, SLC25A13, SPI1, TAS2R60, TAS1R3, LONRF3, ASCL3, LONRF1, BACE2, DMTN, SMDT1, TSPAN1, MRTO4, FAM220A, H1-6, GGT1, DNAH8, SNRPD3, RRAS2, SELENOO,
NLRP6, GCSAML, BMP3, ENOSF1, ETV6, CCL5, FABP6, LUZP4, RO60, RPL22, C22orf42, CLDN9, P2RY13, OR9H1, OR2T8, EPN1, DACH1, CLEC2B, HSPB9, IL6, PCDHGC4, GOLPH3, NMUR2, CTSW, NDNF,
LCN2, FIGLA, KCNC2, CEP162, SLC22A1, VCX3B, KLHL12, NSMCE3, ITK, GLT1D1, SLC4A9, RBMXL2, NFAM1, CGB3, NHERF4, IRX1, SIK2, KLRF1, MLC1, TXLNB, DEFB131B, ANXA2R, ETNPPL, YPEL5, PTH2,
SPAG16, OR51I2, PLPP4, SMIM40, LRR1, NAP1L2, ZNF75A, ARMH2, GTF3C5, RGS4, MAJIN, ROS1, NCF1, FDX2, TGM7, C11orf71, PGLYRP2, MUC13, FAM50B, S100B, TRIM8, P2RX3, IL22RA1, BTBD16, RLBP1,
TDRD3, STK17B, TGM1, PRG2, EPPIN, DAW1, ZSCAN9, SYNGR4, DEPP1, FZD1, CASP4, ADTRP, CCDC42, NSG2, IRX4, EAPP, POMGNT2, CCL17, SPATA25, C13orf46, RGS21, RERGL, CATIP, ZEB2, POP7,
PHOX2A, MMP21, IFNAR2, MYOCOS, COBL, DNAJC2, NEU4, APOBEC3A, FGL1, DRC5, SND1, FAM120AOS, TAB1, SH2D6, MYLK2, FMO2, SPATA9, ACKR2, TMOD4, IFNL4, AMPD1, NPIPA8, MLYCD, DRP2, TPH1,
PPP1R14B, WNT11, CYB561D2, FAM168B, TMEM171, VWA3B, PLCH2, NDUFA11, HKDC1, GPR21, CLEC4D, HBB, FGFBP1, KISS1, RPL4, ITIH6, CYP2E1, MYO1A, GOLGA8R, ZSCAN23, FRMPD1, DDN, TACSTD2, LPAR5, ANKRD30A,
ZNF584, ABCA13, GNAO1, TMTC4, ONECUT3, CYP2C19, EIF3I, ADAT3, TMCO2, GLOD5, TEC, RIIAD1, KCNU1, LDLRAD4, H1-10, CALML5, SRSF6, ATOH1, TRPV6, SIX2, PDK4, ELF4, TIGIT, TAS2R13, OR9A4,
CCM2, PRR22, AQP3, TRPC5OS, GCM2, JAML, ART4, TMA7, OR1G1, OR10A2, GRIK3, SSBP2, TRIM77, SYNDIG1L, RGPD5, ACSM1, KLK15, ENPP5, IHO1, SP6, CCDC50, DES, PPM1G, AVPR1A, KLHL13,
DMBX1, SPMIP10, IL4I1, PLET1, OR1A1, DNAJC24, GFAP
